CVF-SUMO-14
Homo sapiens, Enrichr library LINCS L1000 Chem Pert Consensus Sigs

Set type: genes differentially expressed after treatment with a drug or compound
Resource: https://maayanlab.cloud/sigcom-lincs/#/Download

Up-regulated or higher (247):
ABCC1, ADGRG2, ADM, AGTPBP1, AHNAK, AKR1B10, AKR1C1, AKR1C2, ALDH3A1, ANXA1, ARHGEF2, ASNS, ASXL2, ATF3, ATF4, ATP2B1, AUTS2, BAG3, BCAT1, BCL2L13, BCL6, BGN, BTG1, C1QA, C1QB,
C4BPA, CACYBP, CADM1, CALML3, CBR3, CBS, CCL18, CCR1, CCT5, CD14, CD163, CD4, CD55, CDKN1A, CEBPB, CEBPD, CEBPG, CEMIP, CES1, CFP, CHI3L1, CHI3L2, CHIC2, CHRNA3, CHST11,
CHST2, CLEC7A, CLTC, CNPY3, COL9A3, CST3, CTSB, CTSE, DDIT3, DDIT4, DENND1B, DKK1, DLC1, DMBT1, DNAJB1, DNAJB2, DNAJB4, DNAJB9, DSG3, DUSP1, DUSP5, DYNC1LI2, EIF2S2, EIF5, EPHX1,
ETS1, FABP5, FCER1G, FCN3, FGF2, FGR, FMOD, FN1, FOSL1, FOSL2, FOXF2, FTH1, FZD10, GAB2, GABARAPL1, GABPB1, GADD45A, GATAD2A, GCLM, GLUL, GNA13, GPRC5A, HBEGF, HERPUD1, HIPK3,
HIRA, HK2, HMOX1, HPCAL1, HSPA1A, HSPA5, HSPA6, HSPA8, HSPB8, HSPH1, HTATIP2, HYOU1, ID1, IFI30, IFRD1, IL13RA2, IL1R2, IL32, IMPA2, INPP5F, INSIG1, ITGAM, JOSD1, JUN, KCMF1,
KDM3A, KDM7A, KLF4, KLF6, KRCC1, KRT14, KRT16, KRT5, KRT6A, KRT6B, LHFPL2, LMO4, LYZ, MAFB, MARCO, MCL1, ME1, MICALL1, MS4A6A, MT1M, MUC5B, MXD1, MYC, NDRG1, NEFM,
NMRK1, NPC1, NR2F6, NRCAM, P3H2, P4HA2, PAPSS2, PCSK6, PDIA3, PELI1, PGD, PHLDA1, PI3, PIR, PKP1, PLA2G2A, PLAC8, PLIN2, PLK2, PMAIP1, PPIB, PPP1R15A, PRNP, PTP4A1, PTPN2,
PTPRZ1, PTX3, RAB32, RAD23B, RBM34, RCBTB2, RELB, RND3, S100A10, S100A2, S100A7, S100A8, S100A9, S100P, SCD, SEH1L, SERPINA1, SERPINA3, SERPINB3, SERPINB4, SERPINH1, SFN, SFTPA2, SFTPB, SFTPC,
SFTPD, SLC11A1, SLC1A4, SLC22A4, SLC26A2, SLC2A3, SLC3A2, SLC7A11, SLC7A5, SLC7A7, SLPI, SMAP1, SMOX, SPART, SPRR1A, SPRR1B, SPRR2B, SPRR3, SQSTM1, STAB1, STEAP3, STK38L, SUPT3H, TAGLN2, TCTN2,
TDP2, TES, TGFBI, THBD, TLR4, TMEM45A, TRAF3IP2, TREM1, TRIB3, TXNRD1, TYMP, TYROBP, UAP1, UCK2, UFC1, UFD1, UPP1, VSIG4, XBP1, XPOT, ZFP36, ZIC1

Down-regulated or lower (246):
ABAT ABHD10 ADD3 ADGRF5 ADH1B ADIPOQ AGR2 AGTR1 APOD AR AREG ARHGAP29 ARHGDIB ARL3 ARL6IP1 ARL6IP5 ARMCX1 ARMCX2 ASCL1 ATP6V1D ATP8B1 AZGP1 BAD BANK1 BHLHE41
BMI1 C1QTNF3 C3 CA12 CACNA1D CALD1 CAMK2N1 CANT1 CCL8 CCNA2 CCNF CCNG2 CD46 CDC20 CDH16 CEACAM1 CEACAM5 CELSR1 CETN2 CILP CKB COL10A1 COL15A1 COL4A5 COL4A6
CPE CPM CPS1 CROT CTSK CXCL10 CXCL11 CXCL14 DCN DEPTOR DHRS1 DIP2C DLGAP5 DNALI1 ECI2 EFHD1 EFNB2 EFNB3 EHF ENPP2 ENPP4 EPS15 ERBB3 ERBB4 ESR1
EXTL2 F2R FAM13A FAM3C FAP FBLN5 FILIP1L FOXA1 FRZB FST FTO GAS1 GLT8D2 GNG11 GOLGA8A GOLM1 GPC4 GPD1L GPRC5B GPX1 GRAMD1C GREB1 GREM1 GSTM3 GTF2H3
HERC6 HES1 HHEX HLF HLTF HMG20B HNRNPL HOPX HOXA10 HOXA5 HOXB6 HOXB7 HOXC6 HS3ST1 IFI44L IFIT1 IFIT3 IGF1 IGF2BP3 IGFBP2 IKZF1 IRS1 ISG15 KDM5D KIF20A
KIF2C KLHL21 KRT7 LAGE3 LAMB2 LDHB LGALS3BP LGR4 LIG1 LMO2 LRRC17 LRRC37A3 LRRN3 MARCKS MEIS1 MEIS2 MLEC MREG MX2 MXRA5 MYB NAT1 NEK2 NFKBIA NMU
NOVA1 NPIPB3 NPY1R NR2F1 NR2F2 NT5E NUAK1 NUSAP1 OAS3 OLFM4 OSBPL10 OSR2 OVGP1 PCK1 PDCD4 PDGFD PDGFRL PDLIM3 PDZK1 PDZRN3 PEG10 PFKM PIK3C2B PLAAT4 PLAGL1
PLAT PLIN1 PNMA8A PNN PODXL POLG2 PPIH PPP3CA PRC1 PRG2 PTGER3 PTTG1 PUF60 RAB11FIP1 RAB4A RAI2 RFX5 RPS4Y1 RSAD2 RTN1 SCGB1D2 SCGB2A2 SCNN1A SCUBE2 SERPINE2
SFRP1 SFRP4 SGCE SH3BGRL SLC25A4 SLC37A4 SLC39A6 SLC44A4 SMARCA1 SORL1 SOX4 SPARC SPON1 SRPX ST6GALNAC5 STK39 SUB1 SULT1C2 TACSTD2 TBC1D9 TFF1 TFF3 TFPI2 TGFBR3 THOC2
TKTL1 TM7SF2 TMC5 TMPRSS2 TMPRSS3 TMSB15A TNFSF10 TOP2A TOX3 TRMT2B TSPAN12 TXNIP UBR7 UGT2B28 VTCN1 WFDC2 WLS ZBTB16 ZFHX4 ZNF264 ZNF587
